Gene list: Dgcr8 Cone photoreceptors - Post natal day 30 knockout GSE58498
Species: Mus musculus
Database: Enrichr library RNA-Seq Disease Gene and Drug Signatures from GEO
Study: GSE58498
Set type: genes differentially expressed between conditions of a GEO RNA-seq study
Resource: http://www.ncbi.nlm.nih.gov/geo/

Up-regulated or higher (498):
Aak1 Abca4 Acly Aco2 Acsl1 Acsl3 Acsl6 Actb Add1 Adgrv1 Adipor1 Aff4 Agpat3 Agtpbp1 Ahi1 Aipl1 Akap11 Akap5 Akap9 Akt3 Aldoa Ank2 Ankrd12 Ankrd33b Anp32a
Anp32e Apbb1 Aplp2 Arfgef1 Arhgap5 Arl6 Arr3 Arrdc3 Atp11a Atp1a3 Atp1b2 Atp2a2 Atp2b1 Atp5f1a Atp5f1b Atp6v1a Atp6v1b2 Atrx Azin1 Baz1b Baz2b BC027072 Bcat1 Bclaf1 Birc6
Brwd1 Bsg C2cd2l Cacna2d4 Calm1 Calm2 Calm3 Calr Calu Camk2d Camsap1 Canx Cbx3 Ccdc136 Ccdc47 Ccz1 Cd46 Cdhr1 Cds2 Cep250 Cep290 Cers4 Chd2 Chd4 Chd7
Chd9 Chgb Ckap5 Ckb Ckmt1 Clasp1 Clasp2 Clcn3 Clk1 Clstn1 Cltb Cltc Cnga3 Cngb3 Cpe Cplx3 Cplx4 Crx Csde1 Csnk1a1 Ctnnb1 Ctsb Cul3 Cul5 Cyfip2
Nopchap1 D5Ertd579e Dcaf8 Dctn1 Ddb1 Ddhd1 Ddx17 Ddx3x Ddx5 Dgkd Dgke Dixdc1 Dlg4 Dmd Dmxl2 Dnajc5 Dnm1l Dnmt3a Dpysl3 Dst Dync1h1 Eef1a1 Eef2 Eif2s3x Eif4a2
Eif4g2 Elovl4 Elovl6 Eml5 Eno1 Eno2 Epb41 Epb41l2 Eprs1 Etnk1 Ewsr1 Fam161a Fam169a Fam171b Fbxl5 Fgd4 Fkbp4 Fmn1 Fryl Fsd1l Fubp1 Fyco1 G3bp2 Gabarapl1 Gabrb3
Gapdh Gckr Ghitm Glo1 Gls Glul Gm15500 Gm17131 Gm17132 Mtrnr2l7 Gm28661 Gm42669 Gm42927 Gm7336 Gm8355 Gm8797 Gnat1 Gnat2 Gnb1 Gnb3 Gnb5 Gngt1 Gngt2 Golga4 Golgb1
Gramd1b Grk1 Guca1a Gucy2e H3f3a H3f3b Hcn1 Hectd1 Heg1 Herc1 Herc2 Herc3 Hif1a Hk1 Hk2 Hmgcr Hmgn1 Hnrnpa1 Hnrnpa2b1 Hnrnpf Hnrnph1 Hnrnpk Hnrnpl Hnrnpu Hook1
Hook3 Hsp90aa1 Hsp90ab1 Hsp90b1 Hspa4 Hspa4l Hspa5 Hspa8 Hspa9 Huwe1 Icmt Ik Impdh1 Impg1 Impg2 Jmjd1c Kcnb1 Kcne2 Kcnv2 Kdm4c Kdm5b Kidins220 Kif1b Kif21a Klhl18
Kmt2c Kpna2 Ktn1 Laptm4b Lars2 Lbhd1 Ldha Lgalsl Lman1 Lpgat1 Lrba Lrit1 Lrrc17 Luc7l3 Mab21l1 Macf1 Madd Mak Man2a2 Map1b Map2 Map4 Mat2a Matr3 Mbnl2
Mdh1 Med13 Med23 Mfge8 Mga Mgarp Mib1 Mllt6 Mmachc Mpp4 Mrfap1 Msi2 mt-Atp6 mt-Co1 mt-Co2 mt-Co3 mt-Cytb mt-Nd1 mt-Nd3 mt-Nd4 mt-Nd5 Myef2 Mylk Nap1l1 Napb
Nbea Nbr1 Ncam1 Ncapd2 Ncor1 Ndfip1 Ndrg3 Nedd4 Negr1 Neurod1 Nktr Noct Nono Nptx1 Nr1d2 Nrcam Nsd1 Nsf Nucks1 Nucleolin Oga Ogt Opn1mw Opn1sw Osbp2
Osbpl8 Otud7b Oxct1 Pafah1b1 Pals2 Pcdh15 Pcm1 Pdc Pde4dip Pde6a Pde6b Pde6c Pde6h Pea15a Peg3 Pfkfb2 Pgam1 Pgk1 Phip Gpi1 Pitpnm1 Pkm Plcb4 Plekha1 Plekhb1
Plekhb2 Pnisr Ppfia2 Ppip5k1 Ppp1cc Prepl Prkacb Prnp Prom1 Prpf8 Prph2 Prrc2c Psip1 Pten Ptma Purb Pygm Rab3gap1 Ranbp2 Rasgrf2 Rbm25 Rbm39 Rbm5 Rbp3 Rcvrn
Rd3 Rdh12 Rev3l Rgs9 Rgs9bp Rho Rhot1 Rims2 Ro60 Rom1 Rora Rorb Rp1 Rp1l1 Rpgrip1 Rpl3 Rpl4 Rs1 Rsrc2 Rtbdn Rtn4 Rufy3 Sag Sbno1 Scg3
Scrn1 Sdha Sec62 Selenot Serbp1 Serinc1 Setd2 Sf3b1 Sf3b2 Sfpq Sgip1 Skp1 Slc12a6 Slc16a1 Slc17a7 Slc1a2 Slc24a2 Slc25a4 Slc38a1 Slc38a3 Slc38a6 Slc4a7 Slc6a6 Slc8a3 Slk
Smarca2 Smc1a Smc3 Smim13 Snap25 Snrk Snrnp200 Snrnp70 Son Spag9 Sphkap Sptan1 Sptb Sptbn1 Srp54a Srp54b Srpk2 Srsf1 Srsf3 Srsf5 Ssb Ssx2ip St13 Stag2 Strbp
Stx3 Stxbp1 Stxbp5 Sv2b Syne2 Syp Syt1 Tafa3 Taok1 Tax1bp1 Tcf20 Tcp1 Tet2 Tfrc Thoc2 Thrb Tln2 Tm9sf3 Tma7 Tmem72 Tmx1 Tnks2 Tnpo1 Tnrc6b Tomm20
Top2b Tpd52 Tpr Trak2 Trip12 Ttc3 Ttyh1 Tub Tuba1a Tulp1 Tulp4 U2surp Uap1 Ubb Ube2d3 Ube3a Ubr5 Uhmk1 Unc119 Unc13b Unc80 Ush2a Usp33 Usp34 Usp47
Usp9x Utp14b Vcp Vldlr Vopp1 Vps37a Vtn Wapl Wdr1 Wdr17 Wdr6 Wnk1 Xiap Xpo1 Ybx1 Ywhae Ywhaz Zdhhc5 Zfp207 Zfp644 Zkscan1 Zfp638 Zranb1

Down-regulated or lower (499):
Plscr1l1, Zfp998, Zfp979, 4921509C19Rik, 4930402K13Rik, Tedc1, 4930455H04Rik, Potefam3e, Speer4c2, 4933412A08Rik, Gvin5, A330044P14RIK, P2ry10b, Aadacl3, Abca14, Abcc3, AC133095, AC163611, AC202135, AC240971, Adam25, Adam26b, Adam28, Adam6b, Adamts14,
Adgb, Adh6b, Aim2, Aox3, Apob, Apol7e, Arhgap15, Atg4a-ps, AW011738, Baz1a, BC061212, Bcl2l15, Bco1, Bhmt2, Bmp8b, Btnl9, Bub1, Bud23, C1qtnf1, C87499, Cabs1, Capn6, Ca13, Casp4, Catsperb,
Ccr1, Cd244a, Cd55, Cd69, Cdh17, Cdk15, Cep55, Ces3b, Ces5a, Cfap44, Chek2, Clca4c-ps, Cldn8, Clec18a, Clec5a, Clspn, Cnih3, Cps1, Crtam, Cyp19a1, Cyp2c39, Cyp2c50, Cyp2c65, Cyp2j13, Cyp2j6,
Cyp2s1, Cyp3a13, Cyp3a41b, Cyp3a44, D630003M21Rik, D830030K20Rik, Depdc1a, Dmgdh, Dnah2, Dpy19l3, Dsg1a, Dthd1, Dytn, E2f8, Pramel55, Eif2ak2, Eif4ebp1, Esp3, Exph5, Fcgr2b, Foxf2, Foxm1, Fsip2, Gimap1, Gimap3,
Gjd4, Glyat, GM10038, Hdac1-ps, GM10172, Kpna2rt, Gm10220, Gm10273, Gm10295, Gm10323, Zfp997, Gm10377, Gm10439, Gm10608, Gm10693, GM10715, GM10717, GM10718, GM10719, GM10720, GM10721, GM10722, GM10800, GM10801, Btbd35f17,
GM11168, Msantd5f3, Gm11407, Gm11675, Gm12185, Gm12507, Gm12856, Gm13081, Pramel21, Pramel61, Zfp981, Gm13323, Gm13517, Gm14147, Gm14300, Gm14361, Gm14444, Gm14542, Gm14917, Gm15041, Gm15084, Gm15088, Gm15127, Ptchd1as, Gm15258,
Gm15276, Gm15481, Gm15529, Gm15807, Sp110-ps1, Pramel33, Gm16443, Gm17129, Gm17164, GM17535, GM17555, GM17615, Gm17984, Gm18187, Gm18716, Gm19087, Gm19127, Gm19194, Gm20257, Gm20747, Gm20806, Gm20809, Gm20825, Gm20909, Gm20924,
Gm21032, Gm21033, Gm21118, Gm21142, Gm21152, Gm21370, Gm2163, Rbmyf8, GM21738, Gm21788, Gm21943, Gm2420, Gm26746, Gm28079, Gm28253, 4921509O09Rik, Gm28362, Gm28533, Btbd35f12, Gm2869, Gm28700, Gm28969, Gm29048, Gm29366, Gm29423,
Gm29474, Gm29617, Gm29644, Gm3002, Gm3077, Gm3099, Gm3115, Pramel42, Gm3149, Gm3159, Gm31663, Gm3371, Gm3411, Gm3453, Gm3476, Gm3508, Gm3526, Gm3558, Gm3563, Gm3739, Gvin2, Gm42561, Gm42718, Gm4297, Gm43070,
Gm43498, Gm43664, Gm43941, Gm44060, Gm4451, Gm4541, Gm4782, Acte1, Bhmt1b, Gm5127, Gm5389, Gm5499, Eif1ad7, Gm5795, Gm5798, Gm5934, Gm6136, Gm6290, Pramel59, Gm6401, Gm6482, Pramel44, Gm6641, Ncoa4-ps, Gm6882,
Gm7347, Gm7945, Pramel50, Pramel54, Gm8082, Gm8126, Gm8127, Gm8138, Gm8141, Gm8159, Gm8276, Eif1ad8, Gm8303, Gm8319, Gm8325, Gm8498, Gm8685, Gm8711, Gm8752, Speer1k, Gm8896, Speer1n, Gm8935, Gm8956, Eif4a3l1,
Cdc5lrt9, Gm9226, Vmn2r-ps158, Gm9271, Gm9602, Gm9742, Gm9923, GMCL1L, Gp6, Grpr, H2-DMb2, H2-Eb2, Hepacam, Hephl1, Hhip, Hnf4g, Hoxa3, Hpgds, Hsd11b1, Hspb7, Htr3b, Il7, Irs4, Kcnb2, Kcnmb2,
Kif23, Klrc1, Klri2, Kprp, Lamc2, Lepr, Lilra5, Lpar4, Lrrc8c, Lyn, Macc1, Map3k19, Mep1b, Mettl21e, Mgam2-ps, Mroh2b, Ms4a4c, Ms4a6b, Msh4, Msr1, Muc16, Muc5ac, Mug2, Mup11, Mup13,
Myh15, Myh8, Mylk3, Myo3a, Myo5c, Naip6, Nanp, Ncapg, Nkain2, Nlrp12, Nlrp4a, Nod1, Nol3, Nr5a2, Obox4-ps28, Olfml1, Or5g9, Or5m11b, Or8k53, Or8h9, Or5d37, Or4a77, Or4b1c, Or7a39, Or5an9,
Or5b125-ps1, Or10a4, Or10ad1c, Or1p1b, Or7e165, Or2t6, Or11a6-ps1, Or6c201, Or6c203, Oog2, Opn4, Opn5, Oprk1, Oprm1, Prol1, Pabpc2, Pabpc4l, Sis, Pdgfc, Pdgfrl, Dcaf8l, Pira2, Pkib, Pla2g4b, Plod1,
Pou3f4, Prdm11, Prop1, Prss22, Psme2b, Ptpn5, Ptx3, Qrich2, Rag1, Ott, Rdh9, Rftn2, Rgs21, RP23-152A2, RP23-359P19, RP24-502D8, RP24-531D19, RP24-96C7, Rpl21-ps15, Rpl31-ps8, Rps12-ps10, Runx3, Sack1d, Samd13, Scin,
Serpinb12, Serpinb7, Serpinb8, Serpinb9f, Sim1, Skint3, Skint5, Skint6, Slc10a2, Slc12a1, Slc13a3, Slc22a19, Slc22a21, Slc26a9, Slc30a2, Slc5a9, Slc6a18, Slc9b2, Slco6c1, Slco6d1, Smok2a, Sp140, Spag6l, Speer4b, Sprr2a2,
Sqor, Srsy, St8sia4, Steap4, Stil, Sult2a8, Sycp2l, Sytl4, Tafa1, Tas2r107, Tbx22, Tcaf3, Tcf23, Hc, Tdrd12, Tfpi, Tgtp1, Timd2, Tktl2, Tlr11, Tnfaip8, Tnfrsf1b, Tnip3, Trdn, Trim5,
Trim71, Trip13, Trp63, Trpm8, Ubtfl1, Ugt1a6a, Ugt1a7c, Ugt2a3, Ugt2b34, Ugt2b35, Vmn1r-ps5, Vmn1r111, Vmn1r121, Vmn1r160, Vmn1r39, Vmn1r65, Vmn1r79, Vmn2r-ps11, Vmn2r130, Vmn2r-ps21, Vmn2r-ps38, Vmn2r-ps43, Vmn2r128, Vmn2r-ps7, Vmn2r122,
Vmn2r14, Vmn2r23, Vmn2r29, Vmn2r30, Vmn2r31, Vmn2r32, Vmn2r38, Vmn2r41, Vmn2r42, Vmn2r45, Vmn2r71, Vmn2r74, Vmn2r88, Vmn2r91, Vrk2, Wdr72, Wee2, Wfdc13, Xkrx, Xlr, Zbed4-ps1, Zbtb7c, Zfp600, Zscan4c
